Organism: Homo sapiens
Source: Harmonizome dataset LINCS L1000 CMAP Signatures of Differentially Expressed Genes for Small Molecules
Set type: small molecule perturbation
Association: gene-small molecule associations by differential expression of gene following small molecule perturbation
Measurement: gene expression by L1000 assay

Increased expression (99):
- GADD45A (growth arrest and DNA damage inducible alpha)
- MICAL2 (microtubule associated monooxygenase, calponin and LIM domain containing 2)
- SERPINF1 (serpin family F member 1)
- CCNI (cyclin I)
- DUSP1 (dual specificity phosphatase 1)
- ZFP36L2 (ZFP36 like 2 zinc finger CCCH-type)
- IL6R (interleukin 6 receptor)
- DDIT4 (DNA damage inducible transcript 4)
- LYZ (lysozyme)
- SPINK5 (serine peptidase inhibitor Kazal type 5)
- EMP3 (epithelial membrane protein 3 (MAM blood group))
- LAPTM5 (lysosomal protein transmembrane 5)
- GLIPR1 (GLI pathogenesis related 1)
- HK1 (hexokinase 1)
- TUBA1A (tubulin alpha 1a)
- HMOX1 (heme oxygenase 1)
- GRB10 (growth factor receptor bound protein 10)
- CST3 (cystatin C)
- MMP7 (matrix metallopeptidase 7)
- FOXJ3 (forkhead box J3)
- CALML5 (calmodulin like 5)
- MAP1B (microtubule associated protein 1B)
- IL7R (interleukin 7 receptor)
- CD9 (CD9 molecule)
- CA1 (carbonic anhydrase 1)
- SCGB2A2 (secretoglobin family 2A member 2)
- TUBB2A (tubulin beta 2A class IIa)
- PDIA3 (protein disulfide isomerase family A member 3)
- MAFB (MAF bZIP transcription factor B)
- LITAF (lipopolysaccharide induced TNF factor)
- MMP9 (matrix metallopeptidase 9)
- BHLHE40 (basic helix-loop-helix family member e40)
- MXI1 (MAX interactor 1, dimerization protein)
- CXCL14 (C-X-C motif chemokine ligand 14)
- PI3 (peptidase inhibitor 3)
- GLUL (glutamate-ammonia ligase)
- CDH1 (cadherin 1)
- SDC2 (syndecan 2)
- IDS (iduronate 2-sulfatase)
- SELENOP (selenoprotein P)
- SFN (stratifin)
- IGFBP3 (insulin like growth factor binding protein 3)
- KRT6B (keratin 6B)
- CCDC92 (coiled-coil domain containing 92)
- KLF6 (KLF transcription factor 6)
- PLEKHB2 (pleckstrin homology domain containing B2)
- PPARD (peroxisome proliferator activated receptor delta)
- IL1RN (interleukin 1 receptor antagonist)
- CD74 (CD74 molecule)
- PTGS2 (prostaglandin-endoperoxide synthase 2)
- S100A4 (S100 calcium binding protein A4)
- LRRFIP1 (LRR binding FLII interacting protein 1)
- TNFAIP3 (TNF alpha induced protein 3)
- RTN4 (reticulon 4)
- EIF1 (eukaryotic translation initiation factor 1)
- SPRR3 (small proline rich protein 3)
- 1060P11.3
- MYC (MYC proto-oncogene, bHLH transcription factor)
- DDHD2 (DDHD domain containing 2)
- SERPINB2 (serpin family B member 2)
- KLF10 (KLF transcription factor 10)
- H3-3B (H3.3 histone B)
- PDGFA (platelet derived growth factor subunit A)
- CTSB (cathepsin B)
- EMP1 (epithelial membrane protein 1)
- CCL20 (C-C motif chemokine ligand 20)
- IFITM1 (interferon induced transmembrane protein 1)
- KRT23 (keratin 23)
- SLC6A8 (solute carrier family 6 member 8)
- SPARCL1 (SPARC like 1)
- GPM6B (glycoprotein M6B)
- SAT1 (spermidine/spermine N1-acetyltransferase 1)
- P4HA2 (prolyl 4-hydroxylase subunit alpha 2)
- PFKFB3 (6-phosphofructo-2-kinase/fructose-2,6-biphosphatase 3)
- ACKR3 (atypical chemokine receptor 3)
- FERMT2 (FERM domain containing kindlin 2)
- MSX1 (msh homeobox 1)
- TXNIP (thioredoxin interacting protein)
- STOM (stomatin)
- CDKN1A (cyclin dependent kinase inhibitor 1A)
- RNASE1 (ribonuclease A family member 1, pancreatic)
- ALDOC (aldolase, fructose-bisphosphate C)
- PMEPA1 (prostate transmembrane protein, androgen induced 1)
- H2BC21 (H2B clustered histone 21)
- NDRG1 (N-myc downstream regulated 1)
- PPBP (pro-platelet basic protein)
- SPRR1B (small proline rich protein 1B)
- VEGFA (vascular endothelial growth factor A)
- RAC1 (Rac family small GTPase 1)
- PKP1 (plakophilin 1)
- MCL1 (MCL1 apoptosis regulator, BCL2 family member)
- CXCL3 (C-X-C motif chemokine ligand 3)
- BNIP3 (BCL2 interacting protein 3)
- IFI27 (interferon alpha inducible protein 27)
- SERTAD2 (SERTA domain containing 2)
- CSRP1 (cysteine and glycine rich protein 1)
- ENC1 (ectodermal-neural cortex 1)
- SPRR1A (small proline rich protein 1A)
- CXCL8 (C-X-C motif chemokine ligand 8)

Decreased expression (77):
ACADM AK1 AMDHD2 ARFIP2 ARMCX2 BHLHE41 BICC1 C1S CBR1 CEMIP CHI3L1 CHMP4A CXCL12 DDX17 DKK1 DPYD EFEMP1 EMG1 ETFB FBN1 FIS1 FZD6 GALE HACD1 HEG1
HNMT IFRD2 IMPDH2 LAMA3 LSM5 LUM LY96 MRPL12 MRPS16 MRPS33 MRPS7 MSRB1 NDUFAF3 NDUFB1 NID2 NIPSNAP1 NUP37 ORMDL2 OXA1L PFKM PIGP PLGRKT POP5 PPARG PPP2R3C
PRDX2 PSMG1 RECK RFC5 RRS1 RWDD2B RXYLT1 SKIC2 SNAPC5 SPATA20 SUCLG2 SUV39H1 SVIL TAF10 TCTA TFPI2 TGM2 THTPA TIMM8B TRIP6 TSEN2 UCP2 UQCRB UQCRQ WASHC4
ZNF302 ZWINT

Gene list: BRD-K02216544_3-cyclohexyl-6-[4-(2,3-dichlorophenyl)piperazin-1-yl]pyrimidine-2,4(1H,3H)-dione_PC3_24.0_h_10.0_um
